# VPS37B

Organism: Homo sapiens
Source: Harmonizome dataset LINCS L1000 CMAP CRISPR Knockout Consensus Signatures
Set type: gene perturbation
Association: gene-gene associations by differential expression of gene A following perturbation of gene B
Measurement: gene expression by L1000 assay

vacuolar protein sorting 37 homolog B (S. cerevisiae).  (NCBI Entrez Gene Database, 79720)

Increased expression (249):
PFKL, RAD23B, UGT2B17, CXCL9, CXCL13, ATP8A1, MAP7, UBE2S, CDC20, SFTPA2, CTNND1, SRSF1, PDIA3, HLA-DPA1, PCSK1, DNAJA3, SFTPB, PGAM1, CD8A, SMC1A, ADAMDEC1, RPL10, ENPP2, BMP2, DHFR,
GSTA4, MAMLD1, PSIP1, DEK, CHP1, PACSIN2, AKR7A3, GLO1, NVL, PRUNE2, CCR7, MOXD1, ENO2, CDC45, FABP1, HSPA8, H1-0, TSPAN4, GANAB, RGS1, PRMT1, AURKB, NPY, GNAS, BIRC5,
STAP2, STUB1, GZMB, SRSF7, GBP1, GATA6, TNIK, CEP55, CAPZB, CLCA1, CCNA2, PDE4D, DAPK1, MCOLN1, CXCL10, MEX3D, CDKN3, TM9SF3, BEX3, CD2, SLC27A2, KLHDC3, MGAT4B, TMEM106C, FUS,
IL2RB, CRLF1, DHRS11, CTNNAL1, SUCLG2, NFATC3, MTA1, GPR171, U2AF1, PTTG1, SLC38A1, PLK1, NEAT1, LOC730101, NKX2-1, CIT, DEGS1, TOX3, GZMA, HMGB2, SRC, ABR, KPNA2, SI, AKR7A2,
DSP, IFRD2, XIC, NRGN, SERBP1, KIF20A, NUCKS1, TMED9, NELL2, LGR4, TTC13, PLS3, CDCA3, HACD1, CDH1, EIF1AX, ITK, CCNB2, WT1, SRSF6, HAPLN1, SIRT3, RCN2, CIAO3, TOX,
RPN2, CDC42EP3, GNAO1, IGHMBP2, OIP5, SLC26A2, GLS, ODC1, TAF15, MYBL1, TCEAL9, NUSAP1, H2AX, UGT2B15, UTRN, ESRP2, EDIL3, FBXO11, UNC13B, PI4KA, FANCL, ALDH6A1, PCGF2, EML4, CAPRIN1,
HNRNPA3, MEN1, KIF11, PBK, ZNF266, ZDHHC6, HNRNPH3, KIF5B, GTSE1, NAV2, AASS, DLGAP5, GZMK, HELLS, ZG16, ATP11B, PCLAF, LIG1, CENPF, CTH, MBL2, PGGHG, SFTPC, PNN, CCR5,
SEMA4D, BPHL, EXOSC8, APOBEC3B, KLHL23, TMEM259, BSG, GINS1, DUT, CHEK2, PLD3, ASPM, RNASEH2A, DUSP2, MS4A12, POLG2, KIF1B, SLC25A1, ABHD17A, MSL1, FKBP11, BTBD2, CSF1R, GZMH, MAPK1,
SERPINI1, ACAT2, GCG, LBR, PHACTR2, ASF1B, KIFC1, ADISSP, SKP2, PMS1, SRRM2, SNX7, KIF14, MCM6, IMPDH2, PTCH1, SNX5, LCP1, CALML5, CAPN15, SLC37A4, ENOSF1, NSMF, CCT5, TBCD,
STMN1, MTG1, SST, CA11, BCAT2, LGALS2, KIF18B, CADM1, PER3, SLC26A3, SLIT2, PDE10A, SNRPB, NPTX2, NFASC, FAM120A, AP1S2, ANXA6, MED1, GTF2H4, NTS, PFKP, DDX39A, PAK1

Decreased expression (249):
FABP4, LTF, CSTA, S100A8, G0S2, LCN2, KRT23, CFD, CXCL8, SLPI, S100A9, TCN1, MT1X, IFI6, S100P, CASP2, AKR1C2, TACSTD2, APOD, AKR1C3, KYNU, UCP2, AZGP1, CFH, KRT15,
MX1, AKR1C1, ALOX5, C3, DNMT3A, RGCC, HBB, CNOT4, TIMP4, TNFAIP6, CYP4B1, PIP, IFI27, KRT5, ANXA1, KRT19, CP, CYBA, AQP3, ADIPOQ, SCGB1D2, MMP7, CFB, SLC30A1, PCOLCE2,
CLU, ISG20, WFDC2, TRIM22, SCGB2A1, DEFB1, KRT14, CDKN1A, CA12, SERPINB5, IFIT3, PTHLH, KLK11, SRPX, PLSCR1, CSRP2, KRT13, SERPINA3, SCGB2A2, CASP10, ADM, SSPN, HMOX1, S100A12, H2BC5,
HSPA1A, TFPI, AQP1, F3, MAP1A, H2AC6, CRYAB, UGT2B28, YPEL5, MT1G, ADAMTS1, RAB11FIP1, GAPDH, AREG, RSAD2, TPPP3, VTCN1, IL1R1, COX7A1, TMT1A, MGLL, NT5E, SOD2, CHRDL1, LY96,
CXCL5, VCAN, SPTBN1, BTG2, IL1RN, MX2, MT1HL1, MT1E, STC2, GABRP, FN1, IER5, ITGAM, ASRGL1, PFKFB3, S100A11, RND3, POLR2D, CHST15, OAS2, TRIM29, SERPINE2, GPRC5A, PLIN1, FABP5,
ADIRF, KRT17, IGFBP6, IFI44L, ECM2, THBS2, SCPEP1, TNFSF10, TIPARP, ORM1, IRS1, HERC6, PRAME, CRISP3, MME, CAV2, AQP9, IFITM1, TNFAIP3, PDGFRL, ACKR1, DCN, MAGEA3, DEPTOR, SERPINB2,
HEBP2, KDM5D, TFPI2, CAPN1, COQ10B, MSMB, CXCL1, ARMCX3, CAV1, FBLN2, CTSD, LINC00623, CCL20, TMEM140, KRT7, IRF7, BIK, BHLHE41, MT1H, TSPO, FHL2, CLEC3B, LXN, AGT, MFAP5,
EIF1AY, TRIM16, IFI16, FKBP14, MDK, MT1F, PLTP, HERC5, IFIT1, LY6E, ACSL1, ZNF423, RAP2B, SOX4, CYBB, SLCO3A1, IL1B, COL14A1, IGF1R, KLK10, LHFPL6, ALOX5AP, RALA, ZMAT3, RRAD,
GPX2, ELF3, DEFA4, ADAM12, NCF2, S100A4, IFI44, TBC1D9, CYP1B1, ALDH1A3, NAMPT, H1-2, ISG15, PROM1, TATDN2, CD93, SRPX2, BCL3, EYA2, FXYD3, CD36, CYB5R1, MAP4K4, PPARG, TGFA,
SIRPA, GSTK1, NRIP3, HSPB8, C1S, PCSK5, NEU1, TM4SF1, AEBP1, HILPDA, RASSF2, PMAIP1, GNG11, MMD, UBE2L6, NINJ1, KMO, MEIS1, AGTR1, NRCAM, TYROBP, COBL, EHHADH, VWF

Link: https://ncbi.nlm.nih.gov/gene/79720
